Organism: Homo sapiens
Source: CM4AI KOLF21J CRISPRi Gene Perturbation Atlas, Harmonizome

Up-regulated genes (222):
ACER1, ADGRG3, ADTRP, AFM, AGTR1, ALPG, AOPEP, AREL1, ARMH3, ATP6V1B1, BANP, BCAP31, BEND2, BMP3, C18orf63, CATSPER2, CCDC187, CCDC198, CCDC38, CCN3, CCZ1, CD300LG, CD3G, CD6, CD74,
CDCP2, CDH5, CDKN2A, CFHR4, CGB2, CGB3, CHRD, CIMIP2B, CLCNKB, CLDN2, CLEC14A, CLEC17A, CLEC2A, CLIP3, COL22A1, COL23A1, CRYBB2, CST4, CTAGE4, CTXND1, CXorf49C, CXorf58, CYYR1, DAB1, DEFB1,
DEFB109B, DMBX1, DMRTB1, DQX1, DST, EBAG9, EDN2, EFCAB7, EHF, EIF2S3B, EOMES, FAM153A, FBXW10, FBXW5, FGL2, FMOD, FRK, FRMD7, FYB1, GALNT15, GALNTL6, GAREM1, GARIN1A, GATA2, GDF6,
GLYAT, GMCL2, GNG13, GOLGA6B, GRAPL, GTF2H5, H1-6, H2BC3, HAO2, HDLBP, HEATR4, HEPACAM, IFNK, IGFL2, IHH, IL17B, IL1R2, IL2RA, IL33, ITGAE, KCNE4, KHDRBS1, KLRK1, KRT20, LHFPL4,
LMAN2L, LOC114841035, LOC124903372, LRG1, LRRC52, LRRC8D, LRRIQ3, MAGEC3, MAP1LC3C, MICOS13, MORC1, MS4A12, MS4A13, MS4A15, MUC5B, MYLK2, MYNN, MYOG, NDP, NES, NLK, NLRP3, NLRP5, NOS2, NPC1L1,
NPFFR1, NR5A1, NSUN7, NT5C1B, OCM, ODAPH, ODR4, OLFM4, OR10G3, OR13A1, OR14K1, OR2J2, OR52H1, OR56A4, OR56B4, P2RX7, P2RY6, PCDHB1, PCMT1, PDE4D, PERM1, PF4V1, PIWIL1, PLAGL2, POLQ,
POU2AF1, POU4F1, PRLHR, PRND, PRR18, PRRX1, PRSS22, PRSS33, PRSS41, PRSS57, PSG3, PTGER2, PTPRC, RBM47, RDH12, RESP18, RNASE9, RNF222, ROR1, RSPH6A, RXRA, SAMD5, SAXO3, SCG2, SCNN1D,
SERPINA10, SIAH3, SIGLEC15, SIGLEC16, SIGLEC7, SKOR2, SLC25A52, SLC26A4, SMIM28, SMIM31, SMIM32, SNX21, SOWAHA, SPACA3, SPATA4, SPDYE8, SPN, SPX, SSR4, ST6GALNAC5, SZT2, TAGLN, TANC2, TBC1D21, TBC1D28,
TBCK, TBX3, TCP11, TEKT1, THTPA, TMCO5A, TMEM52B, TMEM87A, TNFRSF6B, TPBGL, TPSD1, TRIM55, TRIM9, TRPC3, TUBD1, UTS2, VAMP4, VPS37B, VPS9D1, WDR25, ZNF541, ZPLD1

Silenced gene: SEPTIN3
